Organism: Homo sapiens
Source: KnockTF
Method: differential expression after knockdown or knockout of a transcription factor or cofactor; direction is not given

Most changed genes, in the source's order (500):
IL10, GRIA2, CMKLR1, LCN12, ZDHHC1, MYRF-AS1, ZNF827, GAGE12J, IGSF22, DPYD, ANO1, SLC26A8, HAL, SLC9A9, P4HA3, KLHDC8A, DGKI, SBSN, GRM2, VEGFD, SUSD4, RPL13AP20, EBI3, LDB3, TNIP3,
MAP1LC3A, CCDC149, DPYS, RHBDL3, CRIPTO, FIMP1, EFCAB5, NPNT, AFAP1L2, FOXD4L5, ACTL6B, FLVCR2, ADCYAP1R1, TMEM171, CAPN8, B3GNT6, CDH22, IGSF9, LEFTY2, NOXO1, ZFP28, CHRNG, SMO, NKD1, TFAP2B,
DKFZp434J0226, TNFRSF11A, MAGEA9, TMPRSS11D, BHLHE41, AUTS2, SCGN, DNAH9, PYY, CCL3L3, ALPL, PAK6-AS1, F2, ZNF793, APCDD1L, TTLL10, CFAP96, NRP2, SNTG2, TNNC2, TREH, SORCS2, SLC14A1, C2orf72, EMX2OS,
PADI6, SEMA3C, PCSK2, SGMS2, GBP3, TBC1D29P, ENTREP2, GLTPD2, CEBPE, FOLR3, HK3, ITIH3, NCKAP5, MN1, WNT8B, FAM110C, THBS4, SAMD14, ATP4A, C4BPB, SVOPL, A4GNT, BMP6, TM4SF1, IRGC,
ME3, SLC26A9, SNHG28, NOX5, CORIN, NLRP10, KLK14, ADRA1D, COL4A6, PPP1R3A, MACROH2A2, MTTP, DUOXA2, BGN, UGT1A10, PRSS22, SPAG8, TBC1D3C, SIK1, DRD2, CLDN22, F3, ANKRD30A, GABRG2, GRM4,
CHRM3, ACTA1, CLEC7A, HOOK1, BAAT, SP7, PXT1, SPATA13, NLRP9, SH2D5, CDH1, TSPAN1, GALNT3, KLKB1, FXYD4, KLK9, CHGA, SYCE1, TNFRSF25, RNASE11, DUOXA1, MSMP, PTH2, GALNT14, FOLR2,
MLPH, SEZ6, IGSF9B, TYRP1, C9, HOXC11, NRN1, KIF25, C1QL1, RAX, IL2RA, CYP27A1, ODAPH, ALOX12B, UGT2B17, PRRT4, HIF3A, ZMYND15, EBF1, ABCG4, GRIN1, PTPN3, FER1L4, SPP1, PSD2,
C11orf16, OTOAP1, SERINC4, ITGA10, CNGA1, CATSPER4, SEPTIN3, C19orf18, CKM, TMEM229B, ADAMTSL3, CDKL4, SEMA3D, TMEM121B, MAP2, SHBG, RBP1, CFAP95, SLC39A2, TRIM15, CAMK2N2, ISL1, BEST2, SIDT1, EPB41L3,
TLL2, WWC1, BRDT, ADAD2, CNTN4, IL24, GABRB1, CLEC3A, KRT1, KRT78, CHST13, GJA4, SIGLEC15, FLJ45079, DISP3, AKR1B15, NR2E3, EDN1, RASGRF2, RNF112, CNMD, TMEM47, SPZ1, TMIGD2, CTAGE10P,
HP, PKD1L3, PRODH, RASAL3, DNAI1, ATP13A4, GLDC, DCAF8L1, GAS2L2, LTC4S, CTSW, SLC13A5, ECSCR, ST3GAL6, RAB19, LCN15, DNAJC5G, DPYSL4, CCDC13, KCNG2, GBP1, FZD3, CD4, KRT27, CRIP1,
PHACTR3, LOC339807, PPP1R1B, TMC1, CYCSP52, SIGLEC11, GCGR, IL12RB1, ST8SIA5, PSG9, TMEM105, PCYT1B, ZSCAN10, C16orf89, FCER1A, NACA2, DGCR5, CHST15, CFAP100, CD200R1L, PIK3R5, WLS, FAM9A, ALDH3A2, NID2,
KIRREL3, ZFP91-CNTF, FGR, GUCA1A, FRY, COL5A3, SLITRK3, AKR1D1, TCP11, HOXD13, POSTN, TMEM132B, IL17RD, TMEM200A, ALDH7A1, CBY2, LINC02915, OR2Z1, TNFRSF4, UGT1A8, HLA-L, ATP5MGL, VCAN, GHR, TACR1,
CHRNB4, HNF1A, KCNN3, RBMS1, LRFN5, MYO1H, SLC22A1, C2CD4C, SFRP1, PLA2G2D, PROX1, DCDC2, FSIP1, TPD52L3, KCNG3, ZFP57, NBEA, CARMIL3, MMEL1, CD101, ARC, SNORA74A, F2RL1, SERF1A, SLC16A11,
METTL27, IGFL4, CD160, MMP10, MYADML, ARHGAP10, NCAN, ZFHX2, SNORA40, SPRR2A, IL13RA2, ZNF483, ALX1, COL22A1, FAM149A, PDC, TFF3, GSTA2, GABRR2, HHLA2, FUT5, RBM46, TMPRSS15, EPHB1, TTC22,
RUNX1T1, ZSCAN5B, KMO, ALG1L1P, MSC, RAB9BP1, TNN, CNGA4, FGF8, EMBP1, SLC17A2, FAM3D, DIO1, PCDHGA11, NRG2, HTR3E, CYP26C1, LEFTY1, TBC1D26, RBFOX1, ADCY1, SPNS3, TSPAN6, C11orf65, OMP,
CRB3, CT47B1, GNRH2, MIA, SLC17A3, CXorf58, STH, RAPGEF4, ASIP, ENDOU, SOX13, NLRC5, CC2D2B, MMP9, CTAGE9, MFNG, KCNT1, PRUNE2, MOBP, SPACA3, TWIST1, LDB2, SLC39A5, GCNT3, TLX2,
TSNAXIP1, LGALS4, ARSL, GNG3, SOX8, LMO3, MPP4, EPHX3, ASPN, KLF12, PPP1R1A, DAB2IP, ANGPTL2, UNC45B, FBLN7, GLRA1, IGFBP3, CYP17A1, ALLC, LGI3, KRT86, CIMIP2C, FAM20C, GAS1, CACNB4,
OVCH2, OLFML1, PRSS55, CYP4F12, ATP13A5, FYB2, RUFY4, INSC, C9orf152, MYBPC1, DTHD1, OR6V1, UGT1A9, LHX1, PLPP1, FNDC7, NUP210L, MAL2, A1CF, KCNE4, CACNA2D3, SLC1A7, FAT3, PTGER4, PLN,
ADRA2B, COL17A1, MGLL, CHRNA3, RASSF2, PRSS33, UST, LCT, PAQR5, SYNPO2L, CDK5R2, GPC6, NT5C1B, MIXL1, PCDHGC3, SLC4A8, FIBCD1, IRS1, EPB41L4A, C1orf21, A2ML1, TIE1, COL16A1, APOF, SLC4A9,
PKD2L1, RAB25, PDE6C, GSDMA, DDI2, COL20A1, LY6G6C, KLRK1, LYPD5, LRMDA, H1-1, ATP1A2, CDON, ANTXRL, NPR1, LIM2, CBLIF, BOLL, ARHGEF5, NOTCH3, DISP2, C17orf107, PITX2, LRRTM2, CD274

Perturbed factor: E2F6 (DataSet_02_205)
